Organism: Homo sapiens
Source: Enrichr library LINCS L1000 Chem Pert
Set type: genes differentially expressed after treatment with a drug or compound
Resource: https://clue.io/

Up-regulated or higher (76):
TPST2 H1-2 TMEM158 FADS3 ICAM3 HSPA1A CDKN1A VNN1 GSTM3 SLC1A1 ALDOB BSG TNFAIP1 KRT8 SELL HERPUD1 SLC2A1 ITM2C H2BC5 PALLD ANXA4 SST GLS CSRP2 KRT18
ARFIP2 BBLN F2RL1 IFNGR1 RIOK3 IFI27 SPINT2 TNIP1 MMP7 TBX2 ALDOC FHL1 MAP1LC3B SLC6A8 TNFRSF10B ACKR3 PCK1 OPN3 G6PD P4HA2 WDR45 IL32 OLFML2A SYNGR2 DUSP1
PDZK1IP1 TP53I3 CCL20 SEL1L3 ADGRG2 TGM2 TFF1 P4HTM ABLIM1 CCDC92 ITGA3 VCAM1 BTBD3 TPD52L1 CALCRL SPAG4 CYP1B1 GPER1 PIK3C2B CALR SEMA3C AOC1 EFNB2 SPINK2 AKR1B10
LGALS4

Down-regulated or lower (109):
CLC, ELANE, RCC1, HNRNPA0, CCNA2, UBE2C, TRMT5, CCND2, BIRC5, NDC80, CD14, ARHGAP19, DMAC2L, FOXM1, LHFPL2, CYP4B1, NUCKS1, KIF23, CYP2B7P, KIF18B, OIP5, ANP32E, JADE2, CDCA3, BUB1,
SORL1, HNRNPH1, AURKA, HNRNPM, PLK1, MEIS2, GABRP, SLC26A2, AQP3, PRIM1, IGFBP2, RFC3, TRIM24, SLC43A3, NIBAN1, GZMH, PSRC1, SRSF7, GTSE1, CENPE, DENND1B, SEPHS1, EIF5A, CEACAM6, HNRNPDL,
KIF20A, KIF14, PBK, GTPBP8, HMMR, CENPA, PCNA, FN1, CBX1, KIF15, ASPM, HMGB3, SERPINE1, YKT6, HNRNPA2B1, RANBP1, HNRNPH3, E2F8, MMP1, ARHGDIB, HAS2, CCNF, NCALD, TPX2, TOP2A,
CENPF, AUTS2, ANP32B, CIT, NEK2, DLGAP5, TTK, HNMT, CSTA, SMC4, SPRY2, HMGB2, NFATC3, SYNCRIP, KIF11, CEP55, CENPN, HMGN3, KRT5, FUS, MKI67, CHI3L1, GSTZ1, CREBBP, C6orf62,
AURKB, ENC1, NCAPG, LMNB1, PURA, CDK1, SRSF2, LBR, SPC25

Gene list: LJP006 PC3 24H-PHA-793887-3.33
